EPZ004777
Homo sapiens, Enrichr library Proteomics Drug Atlas 2023

Set type: proteins whose abundance changes after treatment with a compound
Resource: https://www.nature.com/articles/s41587-022-01539-0

Up-regulated or higher (143):
COX10, ARFIP1, DIXDC1, POLR1D, MYH10, SYF2, DEPDC1B, SAXO6, COX4I1, EMILIN2, YIF1B, OSMR, H4C1, TRDMT1, PBK, NEIL3, SH2B2, ELMOD2, HSPA12B, CCDC167, ZNF160, SLBP, M1AP, NCOA4, COL7A1,
MSMO1, MRAS, F3, ABCD1, PSMD4, HSPA8, KLHL26, KLHL21, EFCAB7, TMCC3, REX1BD, KIF3B, HERC4, RALGAPA2, PAQR7, PLEKHG1, LIPE, NAP1L1, AKIRIN2, DTNA, SNED1, ZFP1, POLR3K, CHCHD4, PITX2,
SYTL3, PLPP2, ZNF286A, TMEM248, COA5, PNKD, FOXD2, INTS11, FKBP1A, NDRG2, ZNF77, HLA-F, AMOTL1, TNFRSF10A, MAGEA6, PUSL1, WASF3, ADSS1, PRXL2C, TNS3, DENND4A, GPSM2, BRD7, NAV3, BORCS7,
RPL13A, E2F7, ALDH1A1, KCNK1, LIN7A, HSF2, WHAMM, GTF2A1, QSER1, FEN1, DLST, TTLL4, MAP3K20, JAK2, BRD10, KRIT1, AZIN1, SPC24, ODC1, LTBP1, CEP152, MCTP2, CINP, ABCB4, SLF1,
POTEE, FKBP4, CHST12, PLEKHH2, TPM4, UPRT, EEF1A1, PROCR, ZBTB40, SINHCAF, UBE2A, DNAH12, LYAR, RPS17, TRIM29, SLC25A28, KMT2B, NCKAP5L, SUFU, RHOC, ZRANB1, RNF6, SCAND1, PSRC1, ZNF552,
ASNSD1, VTA1, ARHGEF39, TRMO, DTX2, PLXND1, SEMA6B, CDK14, SLC1A3, MRPS18C, RNF166, DONSON, TSPAN3, PTBP2, ST6GALNAC4, DNAJA2, RPL11, KIAA0586

Down-regulated or lower (144):
- ABLIM2 (actin binding LIM protein family member 2)
- ACP6 (acid phosphatase 6, lysophosphatidic)
- ACSS2 (acyl-CoA synthetase short chain family member 2)
- AKR1C3 (aldo-keto reductase family 1 member C3)
- AP5Z1 (adaptor related protein complex 5 subunit zeta 1)
- APOE (apolipoprotein E)
- ARHGDIB (Rho GDP dissociation inhibitor beta)
- ARHGEF6 (Rac/Cdc42 guanine nucleotide exchange factor 6)
- ASAH1 (N-acylsphingosine amidohydrolase 1)
- ATP1A4 (ATPase Na+/K+ transporting subunit alpha 4)
- B3GNT2 (UDP-GlcNAc:betaGal beta-1,3-N-acetylglucosaminyltransferase 2)
- BHLHA15 (basic helix-loop-helix family member a15)
- BMP1 (bone morphogenetic protein 1)
- C1QTNF3 (C1q and TNF related 3)
- CBR4 (carbonyl reductase 4)
- CCDC158 (coiled-coil domain containing 158)
- CCN2 (cellular communication network factor 2)
- CCSER2 (coiled-coil serine rich protein 2)
- CES3 (carboxylesterase 3)
- CHML (CHM like Rab escort protein)
- CLIC4 (CLIC family member 4)
- CPN1 (carboxypeptidase N subunit 1)
- CRAMP1 (cramped chromatin regulator 1)
- CREG1 (cellular repressor of E1A stimulated genes 1)
- CRIP1 (cysteine rich protein 1)
- CRIP2 (cysteine rich protein 2)
- DHRSX (dehydrogenase/reductase X-linked)
- DNAJB9 (DnaJ heat shock protein family (Hsp40) member B9)
- DOLK (dolichol kinase)
- DUSP6 (dual specificity phosphatase 6)
- F13A1 (coagulation factor XIII A chain)
- F2RL1 (F2R like trypsin receptor 1)
- F5 (coagulation factor V)
- FADS3 (fatty acid desaturase 3)
- FCHSD1 (FCH and double SH3 domains 1)
- FGA (fibrinogen alpha chain)
- FKBP7 (FKBP prolyl isomerase 7)
- FN1 (fibronectin 1)
- GALE (UDP-galactose-4-epimerase)
- GCA (grancalcin)
- GEMIN6 (gem nuclear organelle associated protein 6)
- GFPT1 (glutamine--fructose-6-phosphate transaminase 1)
- GNPTG (N-acetylglucosamine-1-phosphate transferase subunit gamma)
- GPALPP1 (GPALPP motifs containing 1)
- GPN3 (GPN-loop GTPase 3)
- GSTO2 (glutathione S-transferase omega 2)
- H1-0 (H1.0 linker histone)
- H6PD (hexose-6-phosphate dehydrogenase/glucose 1-dehydrogenase)
- HACD2 (3-hydroxyacyl-CoA dehydratase 2)
- HAL (histidine ammonia-lyase)
- HDDC3 (HD domain containing 3)
- INHBA (inhibin subunit beta A)
- ISG15 (ISG15 ubiquitin like modifier)
- JUN (Jun proto-oncogene, AP-1 transcription factor subunit)
- KCTD18 (potassium channel tetramerization domain containing 18)
- KLHL25 (kelch like family member 25)
- LAPTM4A (lysosomal protein transmembrane 4 alpha)
- LIPA (lipase A, lysosomal acid type)
- MAP3K1 (mitogen-activated protein kinase kinase kinase 1)
- MARCKS (myristoylated alanine rich protein kinase C substrate)
- MBNL2 (muscleblind like splicing regulator 2)
- MEGF8 (multiple EGF like domains 8)
- METTL17 (methyltransferase like 17)
- MEX3D (mex-3 RNA binding family member D)
- MFSD6 (major facilitator superfamily domain containing 6)
- MITD1 (microtubule interacting and trafficking domain containing 1)
- MTUS2 (microtubule associated scaffold protein 2)
- NAA80 (N-alpha-acetyltransferase 80, NatH catalytic subunit)
- NAAA (N-acylethanolamine acid amidase)
- NAXD (NAD(P)HX dehydratase)
- NDRG1 (N-myc downstream regulated 1)
- NDUFA11 (NADH:ubiquinone oxidoreductase subunit A11)
- NEMP1 (nuclear envelope integral membrane protein 1)
- NPHP1 (nephrocystin 1)
- NPHP3 (nephrocystin 3)
- NRBF2 (nuclear receptor binding factor 2)
- NUDT6 (nudix hydrolase 6)
- OGDHL (oxoglutarate dehydrogenase L)
- PCGF3 (polycomb group ring finger 3)
- PCMTD2 (protein-L-isoaspartate (D-aspartate) O-methyltransferase domain containing 2)
- PIP (prolactin induced protein)
- PIP4P1 (phosphatidylinositol-4,5-bisphosphate 4-phosphatase 1)
- PLEC (plectin)
- PLEK (pleckstrin)
- PLIN2 (perilipin 2)
- PLPP6 (phospholipid phosphatase 6)
- PPP1R11 (protein phosphatase 1 regulatory inhibitor subunit 11)
- PPT1 (palmitoyl-protein thioesterase 1)
- PRMT8 (protein arginine methyltransferase 8)
- PSAP (prosaposin)
- QTRT1 (queuine tRNA-ribosyltransferase catalytic subunit 1)
- RAB3C (RAB3C, member RAS oncogene family)
- REV3L (REV3 like, DNA directed polymerase zeta catalytic subunit)
- RMND5B (required for meiotic nuclear division 5 homolog B)
- RNF123 (ring finger protein 123)
- RNF130 (ring finger protein 130)
- S100A10 (S100 calcium binding protein A10)
- SAP30 (Sin3A associated protein 30)
- SCO1 (synthesis of cytochrome C oxidase 1)
- SDR39U1 (short chain dehydrogenase/reductase family 39U member 1)
- SEPTIN5 (septin 5)
- SERINC1 (serine incorporator 1)
- SERPINB1 (serpin family B member 1)
- SGSH (N-sulfoglucosamine sulfohydrolase)
- SH3BGRL2 (SH3 domain binding glutamate rich protein like 2)
- SLC25A1 (solute carrier family 25 member 1)
- SLC43A2 (solute carrier family 43 member 2)
- SLC6A8 (solute carrier family 6 member 8)
- SNX11 (sorting nexin 11)
- SPPL2A (signal peptide peptidase like 2A)
- SPTB (spectrin beta, erythrocytic)
- STMN2 (stathmin 2)
- SYTL1 (synaptotagmin like 1)
- TBC1D13 (TBC1 domain family member 13)
- TGDS (TDP-glucose 4,6-dehydratase)
- THBS1 (thrombospondin 1)
- THSD4 (thrombospondin type 1 domain containing 4)
- TMBIM6 (transmembrane BAX inhibitor motif containing 6)
- TMCC1 (transmembrane and coiled-coil domain family 1)
- TMED3 (transmembrane p24 trafficking protein 3)
- TMEM259 (transmembrane protein 259)
- TMTC2 (transmembrane O-mannosyltransferase targeting cadherins 2)
- TRANK1 (tetratricopeptide repeat and ankyrin repeat containing 1)
- TTN (titin)
- TTYH3 (tweety family member 3)
- TUBAL3 (tubulin alpha like 3)
- TXNDC11 (thioredoxin domain containing 11)
- TXNRD3 (thioredoxin reductase 3)
- UBP1 (upstream binding protein 1)
- UNC13B (unc-13 homolog B)
- USP19 (ubiquitin specific peptidase 19)
- VTN (vitronectin)
- VWDE (von Willebrand factor D and EGF domains)
- WDR19 (WD repeat domain 19)
- WIPI2 (WD repeat domain, phosphoinositide interacting 2)
- WSB2 (WD repeat and SOCS box containing 2)
- ZC3H12C (zinc finger CCCH-type containing 12C)
- ZCCHC14 (zinc finger CCHC-type containing 14)
- ZDHHC3 (zDHHC palmitoyltransferase 3)
- ZG16B (zymogen granule protein 16B)
- ZNF16 (zinc finger protein 16)
- ZNF397 (zinc finger protein 397)
- ZNF524 (zinc finger protein 524)
- ZNF646 (zinc finger protein 646)
